Organism: Homo sapiens
Source: Enrichr library Proteomics Drug Atlas 2023
Set type: proteins whose abundance changes after treatment with a compound
Resource: https://www.nature.com/articles/s41587-022-01539-0

Up-regulated or higher (144):
ACSS2 MICA FAR1 NEU1 ACAT2 MVK H1-0 NCOA4 PRELID1 TTLL4 AREG LIME1 SLC25A1 TAX1BP1 ALPK3 SH3YL1 FDPS NPC1 MYH3 SCNN1A PRRG1 TINAGL1 TRPM7 TMEM68 ELK3
DCUN1D3 SPINT2 CORO2B S100A6 S100A14 NDUFAB1 SQLE ANXA6 MAP1LC3B2 HIKESHI LGALSL NDFIP1 KCNN4 HMGCR PLEC DHCR7 ATF6B OPTN SOX4 SCARB1 LAPTM4A BSDC1 PRF1 PEF1 F2R
ARMC7 TGFB1I1 STARD4 EMC8 STMN2 CLIC3 FASN CD58 TACSTD2 FDFT1 HAS3 CDKN1C HMGCS1 ABHD5 IFNGR1 FADS1 FGFR1OP2 PLIN2 UQCC2 FGFBP1 TPM4 F2RL1 SC5D CYP51A1 TMEM59
DBI LSS TIMM13 B2M ARL6IP1 PPP1R15A INPP5J BCL2L1 TTN P2RX4 ABLIM3 CRADD LDLR SCD NDRG1 MSMO1 LPIN1 CYB5B RNF145 ACLY IDI1 RNF126 VAV1 TRAPPC6B NBR1
STAB1 ITM2C LYPD3 MTRES1 MVD S100A16 CDKN1A HSD17B7 NSDHL RDH11 MYT1 TSNARE1 APOE DHCR24 BMERB1 CDC42EP2 SQSTM1 PLPP2 SIKE1 TNFRSF10D CCDC57 NRP1 LRP8 REV1 LRP10
CHP1 HMOX1 SLC38A2 CTSA PCSK9 DISP1 MID1IP1 SRD5A3 CALCOCO2 MTSS1 TMPPE CD63 APOB PNPLA2 CALM2 PI4K2A TSPAN3 YIPF1 MGLL

Down-regulated or lower (139):
SLC39A8, PNKD, KLHL2, ERCC6, PDE3B, NSUN3, HIF1A, PES1, EVL, VSIR, KDELR1, COL1A1, SP4, EGR1, TMEM179B, NEIL3, MLLT6, KLHDC3, MIPOL1, NPHP1, RWDD2A, ATMIN, ADM, TRAM2, SEMA3B,
TPPP, CDK6, ZNF594, MRPL38, ZNF608, SBSN, SPPL3, SPATA33, NNT, SETD9, ANGPTL4, ZNF761, EED, EIF4EBP1, ABCB6, SDHAF3, TDRD6, STK11IP, USP8, PIP, HMCN1, KLF13, ALG12, TIPE1, CFAP58,
ZNF124, LYRM1, BAIAP2, NFKBIE, SUPT4H1, NPRL3, ADSS1, FYN, PPT1, USPL1, METTL8, RCHY1, NIPA2, ASAH1, AFG1L, PSIP1, ZNF658, BBS9, ENOX2, AGAP1, RASSF2, RIOK3, ZDBF2, ZBTB39, VAMP3,
CISD3, MED25, FSIP2, DNAL4, PPTC7, ETAA1, KHK, AKT2, MICOS10, TTYH3, NCKAP5L, KLF3, CCN1, CLN5, CCDC138, METTL25, ABTB2, ZC3H6, PEMT, PEX12, FARP1, CSNK1G3, NAAA, NKAPD1, PIGL,
CMIP, ESYT2, TCEA3, SNX25, AGPAT2, KIRREL1, PCGF1, COMTD1, PYCR3, EIF3C, MRPS11, CCNI, FER1L5, SPIRE1, BCAM, HACE1, DEF8, RELL1, CLIC6, CPN1, ZNF652, CTNNAL1, DOCK4, DDX46, SPIN1,
TMSB10, RHBDD1, SKP2, FAM171A2, TNPO2, SLC35B1, OGG1, CDC20, PUSL1, ADCY9, CCDC28A, COL7A1, TRAIP, RIN3

Set: Pimavanserin
